Gene list: BRD-K75904236
Species: Homo sapiens
Database: Harmonizome dataset LINCS L1000 CMAP Chemical Perturbation Consensus Signatures
Set type: small molecule perturbation
Association: gene-small molecule associations by differential expression of gene following small molecule perturbation
Measurement: gene expression by L1000 assay

Increased expression (56):
- ICAM1 (intercellular adhesion molecule 1)
- RPS5 (ribosomal protein S5)
- CSNK1E (casein kinase 1 epsilon)
- MED13 (mediator complex subunit 13)
- TJAP1 (tight junction associated protein 1)
- ERG (ETS transcription factor ERG)
- GHITM (growth hormone inducible transmembrane protein)
- CD2AP (CD2 associated protein)
- RPL10L (ribosomal protein L10 like)
- GAPDH (glyceraldehyde-3-phosphate dehydrogenase)
- RPL13A (ribosomal protein L13a)
- EIF3L (eukaryotic translation initiation factor 3 subunit L)
- ELOVL5 (ELOVL fatty acid elongase 5)
- MAP7 (microtubule associated protein 7)
- RPL6 (ribosomal protein L6)
- GBE1 (1,4-alpha-glucan branching enzyme 1)
- FRMD4B (FERM domain containing 4B)
- MPPED1 (metallophosphoesterase domain containing 1)
- ACO2 (aconitase 2)
- RXRB (retinoid X receptor beta)
- GPC4 (glypican 4)
- HIVEP2 (HIVEP zinc finger 2)
- TMPRSS11E (transmembrane serine protease 11E)
- APOLD1 (apolipoprotein L domain containing 1)
- PSG2 (pregnancy specific beta-1-glycoprotein 2)
- AVPR1B (arginine vasopressin receptor 1B)
- AMOT (angiomotin)
- GUCY2C (guanylate cyclase 2C)
- FASTKD5 (FASTK mitochondrial RNA regulator 5)
- CD177 (CD177 molecule)
- TSPYL1 (TSPY like 1)
- BAIAP3 (BAI1 associated protein 3)
- SLCO2A1 (solute carrier organic anion transporter family member 2A1)
- GALK2 (galactokinase 2)
- SLC1A1 (solute carrier family 1 member 1)
- SMG8 (SMG8 nonsense mediated mRNA decay factor)
- KIF17 (kinesin family member 17)
- PIEZO2 (piezo type mechanosensitive ion channel component 2)
- SRC (SRC proto-oncogene, non-receptor tyrosine kinase)
- GDF9 (growth differentiation factor 9)
- OLA1 (Obg like ATPase 1)
- RPL37 (ribosomal protein L37)
- RPS29 (ribosomal protein S29)
- RAB11FIP3 (RAB11 family interacting protein 3)
- SMPDL3A (sphingomyelin phosphodiesterase acid like 3A)
- RPL35A (ribosomal protein L35a)
- RRH (retinal pigment epithelium-derived rhodopsin homolog)
- APBB1 (amyloid beta precursor protein binding family B member 1)
- SNHG14 (small nucleolar RNA host gene 14)
- WHRN (whirlin)
- EGF (epidermal growth factor)
- CNPY3 (canopy FGF signaling regulator 3)
- DPP4 (dipeptidyl peptidase 4)
- IHH (Indian hedgehog signaling molecule)
- DCT (dopachrome tautomerase)
- GCM1 (GCM transcription factor 1)

Decreased expression (59):
CDC25B, MT2A, GNAS, POLR2I, PNMA8A, TRAPPC3, H2BC12, PIK3CA, GYG1, PHC2, LNPEP, TUBA1B, NFATC3, LINC00623, NR2F6, EMILIN2, DOCK3, ZFYVE9, CXCR5, LALBA, SEPHS1, FAF1, PLA2G5, CCNE1, IFITM3,
TLR4, ZNF711, TIMP1, GTF3A, H1-2, COX17, TLR8, TRAF3, CD72, OCEL1, KLF3, DNAJC2, TM6SF1, PTPRC, MYBL1, EXOSC9, NFYC, C3AR1, SYCP2, TXNRD3, TEKT2, IFIT2, NLGN4Y, NDUFB2-AS1, ANXA10,
PCSK6, TUBA1C, POP7, MUC5AC, LSM14A, CCDC181, SF3A3, CEP72, ZNF195
